Set: Scrna-Seq Vitiligo Multi-Step Process GSE129921 2
Species: Homo sapiens
Database: Enrichr library RNAseq Automatic GEO Signatures Human
Study: GSE129921
Set type: genes differentially expressed between conditions of a GEO RNA-seq study

Up-regulated or higher (250):
CTNNBL1, CCL5, DOCK10, DKK1, IFI44, ICAM1, GBP4, HLA-DMB, TRIM69, APOL2, ACOX2, PDE4D, TMSB10, HLA-F, MLKL, TAPBP, FLI1, TOP1, SPOCD1, SPATA13, CARS1, TLCD2, TRIM21, HLA-E, IL31RA,
MYD88, PSMB8, XRN1, CDCP1, IL18BP, IFIH1, CALCOCO2, SQOR, RBCK1, DAAM2, HGF, HLA-DQB1, SP110, TBX19, EIF2AK2, CCSAP, XIRP1, IRF1, UBE2L6, C4A, TJP1, UBA7, TENT5A, CEACAM1, SPTA1,
FAS, GRAMD2B, ARMCX2, LGALS3BP, GBP1P1, RNF213, CTSS, GBP1, IL15, PSMB10, OASL, IFITM1, C1QB, CFB, LYPD1, KARS1, SERPING1, CXCL9, IL12RB2, SFT2D2, AIM2, NRG4, SAMD9L, WARS1, HLA-DRA,
CA13, HLA-DPA1, RHBDD1, CREM, DEPDC7, IKZF2, IFI44L, DHX58, GVINP1, DEPP1, LGALS17A, MYO5B, RSPO3, C2, IL6, C19orf12, KLF7, FOSL2, SAMHD1, RUNX1T1, CD274, GBP3, CPA4, SP100, UBE2F,
B3GNT7, GSTK1, LACC1, LRP2, SNTB2, APOL3, HLA-DPB1, NTMT1, SNX6, A2M, BAZ1A, SERPINB8, CASP7, IDO1, IFITM3, RAB23, PPA1, GBP5, RASGEF1B, DTX3L, MOV10, MAFB, RAB4A, PLAAT4, HLA-DMA,
GULP1, AC093063.2, GBP7, SSTR2, IRF8, APOL1, TGM2, PARP9, TLR3, DRAM1, RNF19B, CD47, DUSP6, C1S, ITK, CYP1B1, PARP14, UBD, TNFSF13B, IFI35, KCNA7, IFI30, CASP1, TAP1, MORC3,
NRP1, IRF9, SFMBT2, CXCL10, S100A11, STAT2, GAS7, PSME1, CASP4, SECTM1, PRRG1, RALA, UGDH, FBXO6, IFI16, C1R, LGMN, HLA-C, MAF, NAMPT, ZNFX1, CHAC1, NMI, NUB1, S100A13,
BIRC3, CCL8, CXCL8, SOD2, SLC2A3, TRIM34, VAMP4, IFIT2, PLSCR1, DDX60, LAP3, BATF3, HLA-DRB3, HAPLN3, RPLP0P2, SFRP1, GBP2, ERAP1, PSMB9, VAMP5, CSF1, APOBEC3G, GOLM1, BATF2, BST2,
RP11-1212A22.4, DYRK4, MYOF, CXCL11, MDK, BTN3A1, LRRTM2, NPTX1, PSME2, HLA-DOA, TAP2, CFH, PSMA6, ETV6, RNF144B, RHBDF2, IFIT3, NOD2, SMOX, FN1, RND3, ETV7, IL24, STAT1, PANX1,
TRIM22, NUDCD1, DYNLT1, CTSC, CD74, APOL6, ZNF267, CIITA, PTGES3P1, TESK2, HLA-B, HLA-DRB1, IFITM2, BAZ2A, SPPL2A, XAF1, FYB1, ACKR4, RTP4, B2M, SERPINB2, LCP2, IFI27, RUNX2, MRAS

Down-regulated or lower (250):
AACS, ABCA5, ABCB5, ABCB7, ACAT1, ACAT2, ADAMTS2, ADSL, ADSS1, AHCY, ALDH1A2, ALG6, ANAPC15, ANXA5, ARB2A, ARHGAP31, ARL6IP1, ARPC1A, ASAH1, ATG4C, ATP5MC1, ATP6V1D, BHLHE41, BLMH, C10orf90,
C4orf46, CAP2, CAPN3, CAV1, CCDC171, CD63, CDCA4, CDK15, CDK2, CERK, CFAP61, CFL2, CITED1, CKAP2, CLCN3, CLCN5, CLN8, CMTM4, CSRNP3, CYB5R1, DDI2, DEXI, DHCR7, DIPK1C, DPH6,
DPY19L3, DVL3, DYNC2H1, EBP, EIF3L, EIF4B, EIF4EBP2, ELOVL5, ERG28, ERVMER34-1, FABP7, FARP1, FDFT1, FIBP, FIS1, FMN1, FRK, FRY, FZD1, GALM, GALNT3, GCAT, GCNA, GDPD5, GET1,
GFOD1, GLMP, GNPTAB, GPR137B, GPR143, GPR19, GSTM2, GSTP1, H1-4, H2AZ1, H2AZ2, HADH, HIBCH, HMGCR, HOXD1, HSD17B11, HSD17B14, HUNK, IDI1, IGIP, IL16, IL17D, IL1R1, IMPDH2, ITGAE,
ITGB1BP1, ITPKB, JAG1, JAZF1, KANK2, KCNJ13, KIAA0930, KIF21A, LGI3, LNPK, LTA4H, LYSET, MAGEH1, MANBA, MAPRE2, MBP, MCAM, MCF2, MCOLN3, MED14, MET, METTL9, MGST3, MICA, MLANA,
MMAB, MPV17, MRPL48, MRPS25, MSH6, MSMO1, MTCH2, MTHFS, MYEF2, MYO5A, NAA38, NARS2, NAV1, NBL1, NCALD, NDUFB2, NENF, NEU1, NR4A3, NSG1, NT5DC1, NT5DC2, OCA2, ORAI3, OSTM1,
PCMT1, PCYOX1L, PDE3B, PEDS1, PEX2, PGAP1, PHF20, PHKB, PI4KA, PIR, PLA2G12A, PLCD4, PLCL1, PLEKHA5, PLEKHH1, PMEL, PNKD, PPARGC1B, PPP1R3C, PRCP, PRKCA, PRKCB, PRKCH, PSD3, PTPRZ1,
QARS, QPCT, RAB11FIP1, RAB11FIP4, RAB27A, RAB32, RAB38, RANBP10, RASGRP3, RCC2, REPS2, RNF157, ROPN1B, RRAGD, RRM1, RTF2, RXRG, SCARB1, SEMA3C, SEMA6A, SH3PXD2A, SIRPA, SKP2, SLC16A7, SLC24A5,
SLC25A23, SLC25A5, SLC25A6, SLC35G1, SLC6A17, SMAD9, SNAP25, SNCA, SNN, SNX30, SPTBN1, SRRD, SSH2, SSR2, ST3GAL6, STMP1, STON1, STX3, STXBP5L, STXBP6, SUCLG1, SWAP70, TBC1D16, TBC1D4, TBC1D7,
TBCD, TEAD1, TIMM10, TLR4, TMEM106C, TMEM14A, TMEM170B, TMEM97, TMSB15A, TRAK2, TRIM63, TSHZ1, TTC3, TTYH3, TXNDC16, TYR, TYRO3, UCHL3, URB1, UROD, VAMP7, VOPP1, XG, ZBTB37, ZMAT3
